Organism: Mus musculus (genes given as human orthologs)
Source: ChEA3 benchmark signatures
Content: genes that go up after a single transcription factor is knocked out, knocked down or overexpressed (GEO study)

Genes (189):
COA5, CHORDC1, SERP1, IL13, CBX3, NARS1, SLC2A3, UBA3, KLHDC2, CHSY1, RPS27A, ZRANB2, NDRG1, CDKN1A, CANX, ATP6AP2, HOPX, SEMA4F, ICOS, RNF187, RPS3, CHCHD4, CISD3, PEBP1, ARL3,
CTPS1, SOD1, ROMO1, ITM2A, RBM17, UBA2, IFNG, HAX1, R3HDM1, EIF4A2, NABP1, PENK, MTHFD2, EIF5A, CD5, NFKBIA, IER3, PRDX3, POLR1C, DDX17, C1QTNF12, SSR3, TMED9, ALDOA, SUMO1,
CYTIP, CCT6A, RPS19, OAZ1, TNFRSF18, ACTR3, DDIT4, HIF1A, VIM, NDUFV3, BNIP3, RPL18, CD81, HSP90AB1, FARSB, RGCC, CNN3, CASTOR1, SNRPE, RPS2, CALM1, PSMB4, HMGN1, RPL3, RPS11,
CYB5A, P4HB, RPL9, GRN, EEF1A1, SLC35D3, CHM, CDK8, HSPD1, IL17A, MAGT1, UQCRB, NDFIP1, MRFAP1, IL24, PGK1, LAPTM5, NOP10, AP3S1, PTP4A2, CTSE, GZMB, SEC61B, MFF, RPS26,
NAF1, TUBA1A, DENND5A, CD200, TNFRSF9, TOMM6, SPCS3, ATP11B, BASP1, CD44, GRSF1, PSAT1, FAM107B, PRELID2, RPS20, EIF3E, RPL17, RPS13, RAN, SNRPD2, COX4I1, NAE1, RPL39, SLC39A10, BEX1,
ATP6V0C, PRDX2, ELL2, SNHG8, PIM1, RPL31, PPP2R1A, ATF3, RPS8, MAP2K1, BNIP3L, CTH, ARMCX2, CAPZA1, EIF1, ACAT2, AIFM1, RPL13A, HADH, HSPA8, ATP5F1A, IL9, CTLA4, NUDCD2, EGLN3,
TPI1, LONP1, RHOQ, PSMC6, WSB1, CCT4, EEF2, GPX4, LDHA, SRGN, ODC1, CS, RPL34, GAPDH, RPLP1, GTF2E2, MFHAS1, AHCY, RBPJ, DHX15, HNRNPA1, TENT4B, STX11, LTA, HSP90B1,
GTPBP4, CISH, PRKACA, GATM, RABGGTB, LRRFIP1, PIM2, ALDH1L2, LACTB, RPL22L1, RPS12, MORF4L2, RPS9, EIF3F

Experiment: ELF4 KO MOUSE GSE15324 CREEDSID GENE 2839 UP
